Genes Changed In HD71Q Vs Normal GSE124664
Homo sapiens, Enrichr library HDSigDB Human 2021

Study: GSE124664
Set type: gene signatures collected for Huntington's disease research
Resource: https://www.hdinhd.org/

Genes (345):
NT5C3B, MXRA7, UFD1, NANOGP1, TXLNG, SLC39A14, RHOU, RUMY2, BICDL2, SPATA20, S100A11, POU6F2, GRTP1, OOEP, NLGN4Y, PTGR1, RNF103-CHMP3, XRRA1, BNIP3, ARL2, APOBEC3G, PLA2G6, TAS2R19, H2AC4, SYNPO2,
H3C13, RHOB, CCDC158, FBXO9, ADORA2B, MEIS3P2, RPS28, EIF1AX, ALG10, LPL, NDN, GABRA3, F12, PLCH1, TRIM61, FOSL1, POLH, ELAVL4, ZFX, EMP1, ZNF91, RN7SK, HSPA5, NLGN4X, CTCFL,
ZNF286B, TNFRSF10B, DNPH1, SCRN3, FAM184B, F8A2, CYP4F11, ZFP30, TRAC, RUMY1, NPR3, ZNF709, ZRSR2, ROBO3, ADRB2, SDR42E1, RRP12, NHLH2, TPM2, EIF1AY, IL1RAP, ACKR3, XKR4, SAMD15, CCNE1,
CXCL5, SPATA18, SYAP1, BCOR, CPXM2, CDH7, TNFRSF10C, POLR2J3, TAS2R33, RIPOR2, INSYN1, MANEAL, DHRS2, NEAT1, LMCD1, TNN, MEIS3P1, SUSD5, TRPV4, SERPINF1, TRAPPC9, FEN1, ZNF286A, PDPR, OTOGL,
UTP20, ACADS, VWF, SRY, CALCRL, DDB2, CYP11A1, BAG1, AGPAT3, H1-1, CCDC137, NANOG, COL12A1, TAS2R20, ALG10B, PCDHB15, ZFP57, PRKY, TMSB4X, TAS2R45, SYTL2, MLH3, TNFRSF10A, IER5L, LOXL3,
APOBEC3H, NUDT18, TMEM64, MYH2, HMGXB4, PILRB, MCM10, STAP2, MATN2, CDKN1A, IFIH1, ANK1, CLDN3, RASAL2, TRA, GLDN, F8A3, CA12, CHKA, ANXA2, AFP, CHRFAM7A, MCM5, MUC16, CXCL6,
ZNF729, TAS2R36, SULT1A4, THNSL2, DPP7, IGFBP3, LHFPL6, PARP12, H1-0, MIR205HG, PDGFB, ANGPTL4, OGDHL, SULT1A2, TNFRSF10D, TAS2R43, GRIA1, CLTRN, PIWIL2, FCSK, EML6, EPS8L2, MYRFL, NDFIP1, H2AC8,
ANKRD7, SLC38A5, GRPR, RBMX2, TSHZ2, MICA, TAS2R50, POLD4, PUDP, CSPG5, PLS3, DNMT3B, HRH2, PRKN, DCHS2, ACTA1, ALS2, NIPSNAP2, ABCA5, TDRD5, MED14, S100A14, PDCD6IP, PCDH11Y, CLSPN,
GPS2, XDH, IAH1, PLA2G4C, GDPD5, CNTNAP3C, GALNT6, WDPCP, H3C14, MGMT, TRIM69, TMC4, CNTNAP3, NOXA1, F8A1, PLA2G2A, POLR2J2, SLC1A1, C3, ANO6, GADD45B, TAS2R30, RAD51, RUMY4, CTPS2,
REPS2, RBBP7, ZMAT3, RUMY3, ANP32B, ACRBP, DHTKD1, STAC, PSMC3, ATP6V0A2, AGAP1, CHRNA7, C2CD4A, EYA2, FLRT2, PLCB1, DPF1, NPY1R, DOK1, NANOGP8, CNTNAP3B, BCAS3, TCL1A, CCDC162P, SLC1A2,
BBC3, APOBEC3D, KCNMA1, FBXW8, DEPTOR, LINGO3, A4GALT, PTCHD1, ANXA2P2, H3C15, DDIT4, TAS2R31, TOE1, CYP27A1, HMX1, TRIM34, GRIN2B, TTC13, DBX2, PCDH10, ID2, SULT1A3, GRM6, ICA1L, DDX43,
KLHL4, RDM1, ERP29, SLC24A3, TMEM132C, APOBEC3F, RASD1, CBLC, JPX, TBL1X, UPK3BL1, SLC1A6, ATP12A, GDF15, ONECUT1, RWDD2B, CRAT, CYP4F2, PAM, ZNF208, ZRSR2P1, PRKX, PRODH, HTR2C, PCDH11X,
RNF20, ATP8B3, CYP4F12, ZNF99, OTOF, HMGCL, UHRF1, ZNF107, M1AP, EFCAB3, OR52A5, CHMP3, NPB, ZC3H6, CASQ1, FBN1, UPK3B, APOBEC3B, PRPF19, POLR1G, FLVCR1, MEIOB, MEIS3, LHFPL1, TAS2R46,
FBXL16, MAGEL2, NNAT, CEBPA, C1QTNF4, PPP1R17, SULT1A1, MACROD1, POLR2J, MICB, TBL1Y, TIMP4, CDC42EP5, ZFHX4, RBM46, KDM5D, BID, PIR, BBS2, TMEM144
